LJP007 A549 24H-dasatinib-0.04
Homo sapiens, Enrichr library LINCS L1000 Chem Pert

Set type: genes differentially expressed after treatment with a drug or compound
Resource: https://clue.io/

Up-regulated or higher (10):
- SELENOP (selenoprotein P)
- RAP1GAP (RAP1 GTPase activating protein)
- PTGS2 (prostaglandin-endoperoxide synthase 2)
- TSKU (tsukushi, small leucine rich proteoglycan)
- LAMA3 (laminin subunit alpha 3)
- ABCC5 (ATP binding cassette subfamily C member 5)
- F13A1 (coagulation factor XIII A chain)
- MUC5B (mucin 5B, oligomeric mucus/gel-forming)
- ANK3 (ankyrin 3)
- CLU (clusterin)

Down-regulated or lower (7):
CCL2, GLIPR1, NGRN, PRPF4, PSPH, SERPINE1, SQLE
